Organism: Homo sapiens
Source: Harmonizome dataset LINCS L1000 CMAP Chemical Perturbation Consensus Signatures
Set type: small molecule perturbation
Association: gene-small molecule associations by differential expression of gene following small molecule perturbation
Measurement: gene expression by L1000 assay

Increased expression (219):
PJA1, MATN3, LAMA3, SEC61A2, TBXA2R, ZNF423, TRH, ACOX3, GP5, HIGD1B, STX18, CHAD, KRT37, MAPK13, PAPPA2, NXPE3, SNRPB, ATOX1, PARN, CRIP1, HOMER2, IDH3B, CORIN, TCIM, R3HCC1,
MSX1, CAPN9, CCN4, CPLX2, NECAB3, ERGIC3, STXBP2, MPIG6B, UPK3A, NOP14, RXYLT1, SLC44A4, OLA1, CD244, RABEPK, DLX2, RAB20, UBL4A, BIN1, TMC7, SLC10A3, ASPSCR1, MPI, FZD5, WNT2,
REEP5, MFAP2, BEAN1, KLF12, SLC49A3, PI3, CAVIN3, PIGT, PIH1D1, PDE4D, TRAPPC2L, VPREB1, SERPINA1, ANO10, TGFBI, TMLHE, OMD, DKK1, P2RY14, PIGG, OLFML2B, GNLY, CRISPLD2, DDRGK1, CD160,
CLIC3, AIMP2, LAIR2, TPH1, TTC27, IL26, ZNF639, DGCR5, C3orf52, TMEM115, BMP2, LYPD3, TAS2R9, ABHD14A, CYP24A1, NR2F6, SPOCK1, GRSF1, BCAS1, MEOX2, CUEDC2, CCL2, TNFAIP6, SHB, TGFB1I1,
NINJ2, NUDT4, KERA, VWA8, STOML1, ADRA2A, BATF3, GZMH, SOCS7, LARS2, ATP5MC2, CHML, AMDHD2, SAMD4A, PRF1, NT5DC2, HHIPL2, C12orf43, MYG1, FIS1, BYSL, KLRF1, ZNF197, GID4, COMMD4,
AVPI1, LSR, ENOX1, TCTA, SLC35F2, CNPY2, MOS, ARAP2, RASSF1, TNFRSF12A, BCL7C, PPP3CC, PLSCR3, DDX52, SERPINB4, PLA2G10, TLCD3A, MAFF, ISLR, IL22, TIMM13, METTL2B, VCAN, CLIC1, ICAM2,
PWP1, CLMN, PSPH, TNIP2, PGBD5, DSE, MPG, EFCAB11, GADD45B, HMOX2, MRPL46, MCF2, CCL11, RASAL2, OR2F2, SLC25A12, RFTN1, TRMT61A, LRRC8E, FKBP1B, DRD4, DHRS7B, ENTPD3, GZMA, SMAD7,
MTCH1, AP5S1, DCAF17, MAGEC2, DIO3, FAM174C, MCTS1, NEU2, GALNT6, STK32B, SORD, SULT2B1, MXD4, SRPX2, ZNF202, FXN, SLC38A12, WDR43, COX6A1, ITPA, CNTN6, GUCY1A2, NHP2, POLR3B, KRT6A,
H2BC13, INTS3, LSM2, GUF1, ASPN, MOBP, VSIG10, ANKLE2, TCTN1, PRELID3A, SGPL1, ZNF593, PRDM1, LILRA2, MORC1, FABP3, COX10, PLS1, SSR4

Decreased expression (233):
API5 CLEC4M SDCBP CD4 RAD21 DHX9 SCUBE3 SDC3 MAN2B1 CREB1 SEC62 LRRC8D SIKE1 GLOD4 KIDINS220 SYPL1 DNAH6 HPS5 WDR26 IGSF3 ERBIN CSDE1 HIPK1 SCPEP1 EXT1
MORC3 SMARCA5 GPR63 GDF3 SETX TPP1 HABP2 GATM SEC24B GSTA3 EFHD1 C6orf62 SLC27A6 FUBP1 USP39 SENP6 EIF4A2 BCHE RPS6KA6 CCT8 DCAF7 GNB3 SERPINB10 C6 ADNP2
ZIM2 INA ATP4B RAF1 WRN DOCK10 LRRC8B ALCAM WLS RGP1 SMARCD2 SERPINB2 ITIH4 VTCN1 TPR GOLGA8H PRODH RO60 CDV3 GSTA1 NBPF10 ASPM CPSF7 HMGB2 DOP1B
MAT1A RANBP9 ITGAL OXTR STAB2 LOC202181 SP100 KCNE2 BMX MED1 DIAPH2 GABBR1 PRRC1 TMEM47 MS4A6A IFI16 DUSP11 MYO6 LRTM1 SH3BGRL PRCC TOR1AIP1 HNRNPH1 LARP7 PUM2
BUB1B CBS PBX1 TMEM231 RNF146 WASF3 KATNIP SLC2A10 MYB ANP32E RBM4B SUMO1 GBP2 ABCA1 SYK ROCK1 DOK2 RPS6KB1 RAD54L2 RNASEL PRPF38B RBM8A SOX10 ASIC3 SART1
CWC25 DHX32 NASP ALDH1L1 CCL23 GTF2A1 FZD6 PCDH17 IK CENPF PROP1 RNF139 COL4A3 GLS2 SERP1 RPGR DST AKAP9 DLG3 PON1 PPIG IMMT SUPT5H SEC24D DBT
PCMTD2 CYP1A2 TTYH1 AADAC C14orf132 SMC3 MSL2 SPG21 HSP90AA1 N4BP2L2 ZCCHC2 ZER1 SELL EDEM3 ACAP2 PTPRF RC3H2 RESF1 SLC6A16 EIF4G1 DCT RAP1A WASHC5 PTPN7 HIPK2
PRKAR1A P2RX7 KCTD20 SDHC PIK3C2G RSBN1 GPSM3 PSMD5 INPPL1 DSG2 RBM5 SMC4 COLEC11 ADH1A DGKZ DHFR TAPT1 ANKRD12 TDRD12 RHOBTB3 CDC50A XAF1 ALDH9A1 TYK2 EIF3M
SUN1 PRPF3 CR2 GGA2 VPS39 SRPX ZNF638 NUP214 CETP MAPK8 DNAI1 UBXN7 CYP39A1 PKD1 BLCAP HAO1 NUP50 BUB1 AMPD3 ALB KIFC1 LAPTM4A RAB21 PRR11 FAM184A
MTMR6 ARHGAP25 KDM3B NIPBL ACACB GSPT2 BNIP2 AGL

Set: BRD-K35520972
